Organism: Homo sapiens
Source: CM4AI KOLF21J CRISPRi Gene Perturbation Atlas, Harmonizome

Up-regulated genes (269):
ABCB11, ABHD11, ACAN, ACOT8, ACOX2, ACSM5, ADAT3, ADORA2B, ADRA1B, ADRA2A, AGBL1, ALDH8A1, ALX4, AMHR2, APOBEC3G, ARG1, ARHGAP15, ARHGAP39, ASNSD1, ATP13A4, B3GALT2, B3GNT9, BCL6B, BEND5, BGLAP,
BHLHE40, BIRC2, BIRC7, BMX, BNIP5, BRINP3, C11orf16, C1orf122, C2CD3, CACNG2, CALCA, CALHM2, CCAR2, CCDC116, CCDC185, CCDC32, CCL25, CCNL2, CD58, CD96, CDC42EP2, CDH10, CFAP107, CFAP157, CFAP210,
CFAP61, CHD5, CHRND, CIITA, CLEC1A, CLEC20A, CLEC3A, CNTN3, COA1, COL6A5, CPB2, CPHXL2, CXCL2, CYFIP1, CYP2A6, CYP3A43, CYP46A1, CYREN, DAPL1, DCLK2, DCST2, DCTN6, DDC, DEFB109B, DMBX1,
DMRTB1, DMXL2, DNAAF8, DNAJB12, DNM1, DUSP10, EDEM1, EMP1, ERMN, ETNPPL, ETV4, EVI2A, FAM149A, FAM228A, FAM86B1, FAM90A1, FBP2, FEM1C, FILIP1L, FIMP1, FMO1, FNDC3B, FOXA2, FRG2C, FSHR,
FURIN, GBA3, GCM2, GCSAML, GFER, GLYATL1B, GNAZ, GP1BA, GPR142, GPR83, GSG1L, GSTA1, GZMM, H2AC14, H2BC1, H2BK1, H4C14, HAL, HCRTR2, HJV, ICAM4, IL17D, IL33, IP6K1, IRGM,
IZUMO1, KCNA1, KCNAB3, KCNE1, KCNJ15, KCTD2, KIAA1549L, KLF9, KLHDC8A, KLHL34, KLHL41, KLHL9, KLK6, KLLN, KRT86, LDHAL6B, LECT2, LGALS4, LGR5, LGSN, LILRA6, LIME1, LONRF2, LRRFIP1, LRTM3,
LSM7, LY6L, MAGEA2B, MAP6, MARCOL, MARVELD3, MBOAT4, MEIG1, MEOX2, MESP1, MGMT, MKRN3, MOBP, MTMR11, MUCL3, MYO16, MYO7A, N4BP2L2, NECAP1, NECTIN4, NEGR1, NIBAN3, NOX3, NPDC1, NPIPB7,
NPIPB9, NTN5, NUGGC, OR2A14, OR2A25, OR2A5, OR52N5, OSGIN1, OVOL3, PADI6, PCDHA5, PCDHB4, PISD, PODNL1, PPARG, PRAP1, PRG2, PROKR1, PROP1, PRR15L, PTCHD1, PTH, PTPN11, PTPRC, QSOX2,
REP15, RFTN1, RHOXF2, ROPN1, RSPH9, RXYLT1, S1PR1, SAMD14, SAMD15, SARM1, SDHC, SELENOW, SERF1B, SERPINB10, SIGLEC11, SIM1, SLC22A11, SLC22A25, SLC25A31, SLC2A9, SLC31A1, SLC39A4, SLC5A11, SLC6A18, SLC9C2,
SMIM28, SPAG6, SPINK9, ST6GALNAC1, STOML3, SULT1C2, SVEP1, TACC2, TACSTD2, TBX15, TBXA2R, TEX101, TINF2, TLDC2, TM4SF1, TMED6, TMEM150B, TMEM179, TMEM184A, TMPRSS13, TPBGL, TPM1, TRIM72, TRIM75, TRPM2,
TTBK1, TYK2, ULBP1, UPP1, USP26, VPREB3, VSTM2A, WBP2NL, WDR31, XRN2, XYLB, ZFP57, ZGLP1, ZIC4, ZNF583, ZNF66, ZNF99, ZSCAN20, ZSCAN31

Silenced gene: TMEM186
